LJP006 SKBR3 24H-AZD-7762-1.11
Homo sapiens, Enrichr library LINCS L1000 Chem Pert

Set type: genes differentially expressed after treatment with a drug or compound
Resource: https://clue.io/

Up-regulated or higher (66):
ABCC4, ABCC6, ADA2, AURKA, AURKB, BCL2A1, BCL3, BIRC3, BUB1, CCL20, CD47, CD55, CDC20, CDH11, CDKN1B, CEMIP, CENPE, CHAC1, CHI3L1, CLEC2B, CXCL5, CXCL8, DLGAP5, ERAP2, FEZ1,
FGFR4, FKBP11, FOLR1, H2AC6, H2BC5, H2BC8, HMMR, ICAM1, IER5, IGF2BP3, JADE2, KIF20A, KIF23, LAMP3, LRRN3, LTA4H, MOAP1, MSLN, NLRP2, NNMT, NR4A1, NR4A2, PDE4B, PLK1, PRPF4,
PTP4A1, PYGL, RELB, S100A12, SAMD4A, SLC2A6, SOD2, STC2, TESC, TNFAIP2, TNFAIP3, TNIP1, TSPAN8, UBE2C, YKT6, ZFP36

Down-regulated or lower (73):
- JUND (JunD proto-oncogene, AP-1 transcription factor subunit)
- ALDH1A3 (aldehyde dehydrogenase 1 family member A3)
- S100A11 (S100 calcium binding protein A11)
- BLNK (B cell linker)
- SERPINE1 (serpin family E member 1)
- CTSH (cathepsin H)
- GSTM3 (glutathione S-transferase mu 3)
- HLA-DQB1 (major histocompatibility complex, class II, DQ beta 1)
- ANXA1 (annexin A1)
- TBC1D9 (TBC1 domain family member 9)
- S100A2 (S100 calcium binding protein A2)
- ATP2B4 (ATPase plasma membrane Ca2+ transporting 4)
- SPATS2L (spermatogenesis associated serine rich 2 like)
- TXNIP (thioredoxin interacting protein)
- SORBS1 (sorbin and SH3 domain containing 1)
- KRT19 (keratin 19)
- NR2F2 (nuclear receptor subfamily 2 group F member 2)
- CH25H (cholesterol 25-hydroxylase)
- PIK3R1 (phosphoinositide-3-kinase regulatory subunit 1)
- REEP1 (receptor accessory protein 1)
- MGP (matrix Gla protein)
- RAB11FIP1 (RAB11 family interacting protein 1)
- SFRP1 (secreted frizzled related protein 1)
- OPN3 (opsin 3)
- TFPI (tissue factor pathway inhibitor)
- SRPX (sushi repeat containing protein X-linked)
- C7 (complement C7)
- EFHD1 (EF-hand domain family member D1)
- HLA-DQA1 (major histocompatibility complex, class II, DQ alpha 1)
- CRABP2 (cellular retinoic acid binding protein 2)
- SLC16A3 (solute carrier family 16 member 3)
- LEPR (leptin receptor)
- PEG3 (paternally expressed 3)
- FLRT2 (fibronectin leucine rich transmembrane protein 2)
- NPDC1 (neural proliferation, differentiation and control 1)
- PALLD (palladin, cytoskeletal associated protein)
- SERPINE2 (serpin family E member 2)
- RGS1 (regulator of G protein signaling 1)
- NOTCH2 (notch receptor 2)
- AKR1B10 (aldo-keto reductase family 1 member B10)
- EPHX1 (epoxide hydrolase 1)
- TYMS (thymidylate synthetase)
- FCER1A (Fc epsilon receptor Ia)
- CST3 (cystatin C)
- NDRG2 (NDRG family member 2)
- CDK19 (cyclin dependent kinase 19)
- MAF (MAF bZIP transcription factor)
- TRIM2 (tripartite motif containing 2)
- CPT1A (carnitine palmitoyltransferase 1A)
- NIBAN1 (niban apoptosis regulator 1)
- PRKCD (protein kinase C delta)
- NEBL (nebulette)
- E2F2 (E2F transcription factor 2)
- DIO2 (iodothyronine deiodinase 2)
- CA2 (carbonic anhydrase 2)
- CCL19 (C-C motif chemokine ligand 19)
- VAMP8 (vesicle associated membrane protein 8)
- TACSTD2 (tumor associated calcium signal transducer 2)
- FAS (Fas cell surface death receptor)
- SPOCK1 (SPARC (osteonectin), cwcv and kazal like domains proteoglycan 1)
- SPP1 (secreted phosphoprotein 1)
- MAP1B (microtubule associated protein 1B)
- HSPB1 (heat shock protein family B (small) member 1)
- TES (testin LIM domain protein)
- FGF13 (fibroblast growth factor 13)
- ERMP1 (endoplasmic reticulum metallopeptidase 1)
- RAB25 (RAB25, member RAS oncogene family)
- NFIB (nuclear factor I B)
- PERP (p53 apoptosis effector related to PMP22)
- CLU (clusterin)
- PRKACB (protein kinase cAMP-activated catalytic subunit beta)
- DEFB1 (defensin beta 1)
- CRIP2 (cysteine rich protein 2)
